Organism: Homo sapiens
Source: Enrichr library LINCS L1000 Chem Pert Consensus Sigs
Set type: genes differentially expressed after treatment with a drug or compound
Resource: https://maayanlab.cloud/sigcom-lincs/#/Download

Up-regulated or higher (249):
ACP1, ACP5, ADA2, AGR2, AGT, AHCY, AK4, AKAP7, ALDH1A2, AMDHD2, ANXA5, ANXA6, AQP1, ARPC1A, ARPC1B, ASCL1, ASRGL1, ATG3, ATP5MC3, ATP6V0E2, BMI1, BSCL2, BTK, BUD23, CANT1,
CAPN1, CAPN2, CAPN3, CARHSP1, CCL18, CCR2, CD200, CD4, CD59, CD74, CDC20, CDH3, CHGB, CHPT1, CIAO3, CLDN8, COPS7A, COX7A1, CPVL, CRYBG1, CSGALNACT1, CSTB, CTSB, CTSZ, CXCL12,
DAZAP2, DDIT4, DEFB1, DEPTOR, DIRAS3, DLD, DLST, DNM1L, DNTT, DPY19L1, DSTN, E2F6, ECI2, EFHD1, EGR3, EIF5, EIPR1, ELANE, ELF5, ELK3, ELP5, EPCAM, ERAP2, ERO1A, ESD,
F13A1, F5, FAXDC2, FCGR2A, FGF9, FOXC1, FXYD6, FYB1, G0S2, GADD45G, GALNT3, GANAB, GDE1, GNAI1, GNPTAB, GPI, GPM6B, GPN1, GPNMB, GPX7, GRWD1, GYG1, HAT1, HLA-DRB1, HPRT1,
HS3ST2, HSD11B1, HSPD1, ID2, IFNG, IGFBP5, IL13RA2, ITGA6, ITGB1BP1, KCTD12, KLF10, LILRA2, LMO4, LRRFIP1, LTBP1, LTF, MAFB, MAL, MAMLD1, MAN1C1, MCUB, MDH2, MED24, MEF2C, MELK,
MGP, MLXIP, MMADHC, MMP1, MMP12, MMP7, MNDA, MPHOSPH8, MPO, MPP1, MRPL16, MRPL42, MRPL57, MRPS16, MS4A3, MS4A4A, MS4A6A, MXRA7, MYH11, NDRG2, NME4, NMI, NPIPB3, NPR3, NPY,
NR3C1, NRIP3, NT5E, NUP37, PAK1, PALLD, PCP4, PCTP, PDIA6, PEBP1, PIK3R1, PKIG, PLAAT4, PLAU, PLCG1, PLN, PNMA1, PNMA8A, POP5, PRKCA, PRKCQ, PROM1, PRSS3, PSMB8, PTGER3,
QDPR, QPCT, RAD23B, RAMP1, RASA4, RBMS1, RBP1, RETREG3, RGS10, RNASE2, RNASE6, RNF125, RPRD1A, RPS26, RRM2, RRP8, S100A10, S100A8, S100A9, SAMHD1, SATB2, SCN3A, SELENOP, SERPINE1, SERPING1,
SFRP1, SFRP4, SLC15A2, SLC2A5, SLC37A4, SLC4A1, SLC5A6, SLC6A14, SMAGP, SMC1A, SMYD2, SNRPD1, SORBS1, SORL1, SPOCK1, SPP1, SRPX, STIMATE, TACSTD2, TCN1, TFCP2L1, TFF1, TFPI, TIAM1, TMEM185B,
TMEM33, TPGS2, TPK1, TPM4, TPX2, TRAPPC3, TRMT2B, TSPAN5, TSPAN7, TSPOAP1, TSPYL5, TXNDC9, UAP1, VAMP5, VAMP8, VAT1, VCAN, VSIG4, VTCN1, WIF1, YWHAQ, ZEB2, ZFP36L2, ZNF652

Down-regulated or lower (244):
CHAC1, PAPSS2, PIP, ORC1, SPEN, SGK1, SSBP2, SLC12A2, PRSS12, GABRE, OGN, SLC23A2, DUSP1, AKR1C1, ABLIM1, CCNL2, PTPRC, SNRPB, COL6A2, MICALL2, SAMD4A, PEG10, MINPP1, CXADR, NR2F1,
ACADVL, LEPROTL1, KDM5D, TUBB2B, COL16A1, SOCS2, MEIS2, DLK1, TENM3, GRB7, ARHGAP29, PTP4A3, EEF1A2, PLPP2, INSM1, NEFH, TMEM45A, HOXD1, CD40, INPP5A, CSF2RB, SNCAIP, GPX4, SIK1, AKR1C2,
SOX11, CDH6, RGS5, LY6E, OXTR, KIF23, ASNS, CCN2, FZD10, TENT4A, FGFR2, LYPD3, REEP1, GRK5, SRD5A1, LOXL2, EDN1, AUTS2, CSRP2, NPEPL1, EPHA2, PLEKHM1, TYMP, LIMCH1, MGLL,
HMG20B, DMPK, FOXF2, KCNJ2, TMPRSS3, ADGRG2, IL1B, TFRC, PANK3, SYNGR2, ANGPT2, TNNT1, IGHMBP2, DDR2, MEST, DNAJB6, DAAM1, PBX3, PDZD8, EXPH5, RPS6KA2, RBCK1, SLC6A3, PKP2, GPC3,
COL3A1, SERPINA1, IRF9, CDKN2A, IGSF3, MEIS1, ABHD6, SLC4A7, CDC42EP1, CAMSAP2, FAT4, INAVA, BMP2, CD55, HNRNPA1, MAP3K7CL, DUSP10, RGCC, ALOX15B, KRT23, PLXNB2, CSK, APOBEC3A, GSTM3, TM4SF1,
NRSN2, CTNND1, DHRS2, AKR1B10, PIEZO1, TFPI2, DAD1, KRT18, ASS1, PDGFD, MB, TGFBI, KYNU, ADORA2B, SCG2, PPP1R15A, CHMP4A, ADARB1, TRIM29, NECTIN3, CLIP2, LYPD1, OPHN1, ARNT2, PLK2,
P3H2, TSPAN12, KLF4, SLCO3A1, PDLIM5, RELB, FASN, AGAP1, SHOX2, ENPEP, TMEM259, KMO, IFNAR1, ZDHHC6, PNMA2, BEX1, SLCO4A1, CYP4B1, ZEB1, CDH11, PSG5, UPK3B, FNBP1, SLC1A5, PELI1,
SUPV3L1, ZNF395, HSPA8, SDHA, CBS, FCGBP, PFKL, JCHAIN, IFNGR2, EXT1, IGF2BP3, GCLM, IFNGR1, PDZD2, GSTT1, CYB5A, FKBP4, DDAH1, BCL2L2, RGL1, HSD17B2, ABCC1, PNN, STAP2, LRRC1,
MN1, SLC12A7, ELOVL4, SMARCD3, KRT20, STK10, CTH, DLC1, FUT1, SPRY2, RNH1, IFI27, CKM, HK2, CCL20, MAT2A, NVL, SPRY4, SCGB1D2, TMSB15A, OPN3, COL9A3, RND3, BEX3, GAS2,
NXN, CALML3, SLC7A5, SWAP70, SPRY1, RTN2, ACTA1, EPHA3, KRT13, TTN, PIEZO2, RAD51AP1, MTRR, STC2, PERP, PCSK5, AKR1C3, GCH1, TSPAN15

Gene set: BAY-K8644
